# allantoin

Organism: Homo sapiens
Source: DSigDB
Evidence: expression signature from Connectivity Map microarrays

Down in HL60 cells (1):
- RPE (ribulose-5-phosphate-3-epimerase)

Up in HL60 cells (1):
TRAM2
